Organism: Homo sapiens
Source: Enrichr library LINCS L1000 Chem Pert
Set type: genes differentially expressed after treatment with a drug or compound
Resource: https://clue.io/

Up-regulated or higher (58):
- FLT1 (fms related receptor tyrosine kinase 1)
- CRTC3 (CREB regulated transcription coactivator 3)
- AP3S2 (adaptor related protein complex 3 subunit sigma 2)
- LRP10 (LDL receptor related protein 10)
- ERAP1 (endoplasmic reticulum aminopeptidase 1)
- VCL (vinculin)
- PKP3 (plakophilin 3)
- DPY19L2P2 (DPY19L2 pseudogene 2)
- CD3E (CD3 epsilon subunit of T-cell receptor complex)
- AASS (aminoadipate-semialdehyde synthase)
- TLCD3A (TLC domain containing 3A)
- HES1 (hes family bHLH transcription factor 1)
- CRY2 (cryptochrome circadian regulator 2)
- AAK1 (AP2 associated kinase 1)
- C6orf62 (chromosome 6 open reading frame 62)
- ANKMY1 (ankyrin repeat and MYND domain containing 1)
- AMZ2 (archaelysin family metallopeptidase 2)
- CLN3 (CLN3 lysosomal/endosomal transmembrane protein, battenin)
- BNC2 (basonuclin zinc finger protein 2)
- LAMB4 (laminin subunit beta 4)
- COPS8 (COP9 signalosome subunit 8)
- FAIM (Fas apoptotic inhibitory molecule)
- MMP1 (matrix metallopeptidase 1)
- ITGB5 (integrin subunit beta 5)
- CAPN1 (calpain 1)
- BIRC2 (baculoviral IAP repeat containing 2)
- GRN (granulin precursor)
- PLEKHH3 (pleckstrin homology, MyTH4 and FERM domain containing H3)
- RHOV (ras homolog family member V)
- DKK3 (dickkopf Wnt signaling pathway inhibitor 3)
- SLC5A6 (solute carrier family 5 member 6)
- FLNA (filamin A)
- ALDOB (aldolase, fructose-bisphosphate B)
- SYNGR3 (synaptogyrin 3)
- NR3C1 (nuclear receptor subfamily 3 group C member 1)
- CD81 (CD81 molecule)
- RFC2 (replication factor C subunit 2)
- CAPN9 (calpain 9)
- ERLIN1 (ER lipid raft associated 1)
- SMNDC1 (survival motor neuron domain containing 1)
- EP300 (EP300 lysine acetyltransferase)
- UGDH (UDP-glucose 6-dehydrogenase)
- CDHR1 (cadherin related family member 1)
- EPHA3 (EPH receptor A3)
- IGSF9B (immunoglobulin superfamily member 9B)
- MISP (mitotic spindle positioning)
- APEH (acylaminoacyl-peptide hydrolase)
- ACAP1 (ArfGAP with coiled-coil, ankyrin repeat and PH domains 1)
- CREB1 (cAMP responsive element binding protein 1)
- DSG2 (desmoglein 2)
- ANP32A-IT1 (ANP32A intronic transcript 1)
- CELF3 (CUGBP Elav-like family member 3)
- JPT2 (Jupiter microtubule associated homolog 2)
- DMAC2L (distal membrane arm assembly component 2 like)
- SMC1A (structural maintenance of chromosomes 1A)
- PTK2B (protein tyrosine kinase 2 beta)
- APBB2 (amyloid beta precursor protein binding family B member 2)
- CACNB1 (calcium voltage-gated channel auxiliary subunit beta 1)

Down-regulated or lower (56):
DDB2 PMPCA MPP3 ZNF821 ZWINT P2RY14 DRD2 NPC1 ATRAID ZXDC ISL1 C1orf56 EPS8 CFAP298 KLK13 ALDH6A1 GATD3 ADSL DNAH3 DPT PMP22 PDE4DIP CD164 NR2F6 KHDRBS3
WSB2 IGFALS ITGB3 RMC1 KRT31 RAB27A GINS3 ST3GAL6 ZXDB EID1 FEZ2 ABR SOX11 ARTN PNLIPRP2 RARB NSUN6 RETSAT ERG WASHC3 IGF2R GNAS AGR2 NPBWR2 GRK6
WNT7A PHC1 FTSJ1 NIBAN1 AFF1 HNRNPL

Gene list: CPC004 HEPG2 6H-BRD-K87343924 (wortmannin)-10.0
